Gene set: Perturb_6004_KD_CEBPZ_SRP271175
Species: Homo sapiens
Database: Harmonizome dataset PerturbAtlas Signatures of Differentially Expressed Genes for Gene Perturbations
Description: KD perturbation targeting CEBPZ in fibroblasts BJ cell line (Study accession: SRP271175) (PerturbAtlas)
Set type: gene perturbation
Association: gene-gene perturbation associations by differential expression of gene A following perturbation of gene B
Measurement: gene expression by RNA-seq

Increased expression (100):
CACUL1, NAA15, CRIM1, SEMA5A, TOB1, EIF5B, CDC42, ZNF106, MARCHF6, COLGALT1, NF2, TACC1, TLK1, ARRDC3, NABP1, SET, SDC4, ABCA1, GOLIM4, DIO2, UBE2B, NUDT19, MDM2, CRK, BICC1,
TTC39C, PABPC1, CNTN1, TOR1AIP2, STRN3, RAB31, RAB3B, TMEM263, APOBEC3C, ZC3HAV1, FKBP9, POGLUT1, BCL10, ARF6, RTN4, TMEM245, TMTC3, ATP6V1A, C6orf62, GOLGA3, SRSF6, DNAJC3, MRFAP1, RHOBTB3, CAVIN1,
MAGT1, MAP3K20, VPS53, AEBP2, GLG1, RFLNB, SGPL1, NIPAL3, CAMK2D, PRSS8, ADNP, BROX, YWHAB, TSPYL1, PHACTR2, PTPN14, PSMB4, PPP3CA, MAP1B, ADAM19, MEIS1, KCTD10, CHP1, TMEM33, CSNK1A1,
AXL, CAMK2N1, PPP6R3, PXDN, WNT5A, DDAH1, NLRP6, CNOT9, LOXL3, EIF4EBP2, CTTN, GPRC5A, FAM114A1, SAR1A, KPNA6, B4GALT1, SEC22B, PIP4K2A, BAG4, USP22, TIMP3, FADS1, PAFAH1B2, REEP3, EIF2S3

Decreased expression (100):
- BET1 (Bet1 golgi vesicular membrane trafficking protein)
- LMAN2L (lectin, mannose binding 2 like)
- LSM7 (LSM7 homolog, U6 small nuclear RNA and mRNA degradation associated)
- NAXE (NAD(P)HX epimerase)
- UQCRFS1 (ubiquinol-cytochrome c reductase, Rieske iron-sulfur polypeptide 1)
- DPAGT1 (dolichyl-phosphate N-acetylglucosaminephosphotransferase 1)
- RAB9A (RAB9A, member RAS oncogene family)
- CSRP2 (cysteine and glycine rich protein 2)
- STRA13
- AIP (AHR interacting HSP90 co-chaperone)
- VMA22 (vacuolar ATPase assembly factor VMA22)
- CASP7 (caspase 7)
- MRPL50 (mitochondrial ribosomal protein L50)
- MRPL55 (mitochondrial ribosomal protein L55)
- PNKD (PNKD metallo-beta-lactamase domain containing)
- RPUSD3 (RNA pseudouridine synthase D3)
- PMF1 (polyamine modulated factor 1)
- NDUFA2 (NADH:ubiquinone oxidoreductase subunit A2)
- AKIP1 (A-kinase interacting protein 1)
- PEX19 (peroxisomal biogenesis factor 19)
- EDEM2 (ER degradation enhancing alpha-mannosidase like protein 2)
- GSKIP (GSK3B interacting protein)
- DUSP11 (dual specificity phosphatase 11)
- MRPL54 (mitochondrial ribosomal protein L54)
- TIMCC (TIM double twin CX3C motif chaperone)
- PMPCB (peptidase, mitochondrial processing subunit beta)
- CIAPIN1 (cytokine induced apoptosis inhibitor 1)
- UQCC1 (ubiquinol-cytochrome c reductase complex assembly factor 1)
- TMEM11 (transmembrane protein 11)
- LEPROTL1 (leptin receptor overlapping transcript like 1)
- CCDC124 (coiled-coil domain containing 124)
- GSS (glutathione synthetase)
- CD320 (CD320 molecule)
- VPS72 (vacuolar protein sorting 72 homolog)
- ASH2L (ASH2 like, histone lysine methyltransferase complex subunit)
- GOT1 (glutamic-oxaloacetic transaminase 1)
- DOLK (dolichol kinase)
- GFUS (GDP-L-fucose synthase)
- NSDHL (NAD(P) dependent 3-beta-hydroxysteroid dehydrogenase NSDHL)
- NSMCE1 (NSE1 component of SMC5/6 complex)
- NDUFS7 (NADH:ubiquinone oxidoreductase core subunit S7)
- ISCA2 (iron-sulfur cluster assembly 2)
- COX7A1 (cytochrome c oxidase subunit 7A1)
- SLC25A11 (solute carrier family 25 member 11)
- MAD2L1BP (MAD2L1 binding protein)
- SLC50A1 (solute carrier family 50 member 1)
- ERI3 (ERI1 exoribonuclease family member 3)
- JAGN1 (jagunal vesicle mediated transporter 1)
- VPS35L (VPS35 endosomal protein sorting factor like)
- YIPF2 (Yip1 domain family member 2)
- BEX4 (brain expressed X-linked 4)
- OCIAD2 (OCIA domain containing 2)
- HMCES (5-hydroxymethylcytosine binding, ES cell specific)
- TMED1 (transmembrane p24 trafficking protein 1)
- TMEM205 (transmembrane protein 205)
- PIH1D1 (PIH1 domain containing 1)
- UBL7 (ubiquitin like 7)
- H2AJ (H2A.J histone)
- SFI1 (SFI1 centrin binding protein)
- ARL16 (ARF like GTPase 16)
- DDX39A (DExD-box helicase 39A)
- GPN1 (GPN-loop GTPase 1)
- MRPL16 (mitochondrial ribosomal protein L16)
- THYN1 (thymocyte nuclear protein 1)
- VPS28 (VPS28 subunit of ESCRT-I)
- MCCC1 (methylcrotonyl-CoA carboxylase subunit 1)
- ELP5 (elongator acetyltransferase complex subunit 5)
- CSTPP1 (centriolar satellite-associated tubulin polyglutamylase complex regulator 1)
- ALG3 (ALG3 alpha-1,3- mannosyltransferase)
- LSM8 (LSM8 homolog, U6 small nuclear RNA associated)
- BLOC1S1 (biogenesis of lysosomal organelles complex 1 subunit 1)
- FANCA (FA complementation group A)
- ARL2 (ARF like GTPase 2)
- PDHX (pyruvate dehydrogenase complex component X)
- TRAPPC2L (trafficking protein particle complex subunit 2L)
- ERAL1 (Era like 12S mitochondrial rRNA chaperone 1)
- SYNGR1 (synaptogyrin 1)
- UXT (ubiquitously expressed prefoldin like chaperone)
- RASSF1 (Ras association domain family member 1)
- TRUB2 (TruB pseudouridine synthase family member 2)
- GET3 (guided entry of tail-anchored proteins factor 3, ATPase)
- GPR108 (G protein-coupled receptor 108)
- RNF4 (ring finger protein 4)
- STX8 (syntaxin 8)
- NUDT16L1 (nudix hydrolase 16 like 1)
- PLP2 (proteolipid protein 2)
- GMPR2 (guanosine monophosphate reductase 2)
- GMPPA (GDP-mannose pyrophosphorylase A)
- NTMT1 (N-terminal Xaa-Pro-Lys N-methyltransferase 1)
- SMIM30 (small integral membrane protein 30)
- SDHD (succinate dehydrogenase complex subunit D)
- NXF1 (nuclear RNA export factor 1)
- BANF1 (barrier to autointegration nuclear assembly factor 1)
- COX14 (cytochrome c oxidase assembly factor COX14)
- GATB (glutamyl-tRNA amidotransferase subunit B)
- HSD17B10 (hydroxysteroid 17-beta dehydrogenase 10)
- DPY30 (dpy-30 histone methyltransferase complex regulatory subunit)
- G6PC3 (glucose-6-phosphatase catalytic subunit 3)
- SELENOH (selenoprotein H)
- SERPINF1 (serpin family F member 1)
